CPC017 HEPG2 6H-mg-132-10.0
Homo sapiens, Enrichr library LINCS L1000 Chem Pert

Set type: genes differentially expressed after treatment with a drug or compound
Resource: https://clue.io/

Up-regulated or higher (142):
ACTL6B, ADH5, AHSA1, AK2, AKR1B1, ALDH1A3, ALDOB, AMZ2, ANP32A, AOX1, AP2S1, APBB1, APBB2, AQP1, ARID1A, ARL4C, ASIC2, ASRGL1, ATP11A, ATP2B2, ATP8A1, AURKA, BAP1, BATF, BCL6,
BCR, BEST2, BSPRY, BTNL2, C11ORF48, C11orf71, C5, C6orf47, CACNA1B, CACYBP, CALM1, CALM3, CAPN11, CASP6, CCL25, CCND3, CCR3, CCR9, CD244, CD40, CDC45, CDH3, CDHR1, CENPI, CEP72,
CFH, CHMP1B, CLN5, CNPY2, COL1A1, COPS7A, COQ8A, CORO1A, CPNE3, CRYGA, CRYGB, CRYGC, CTBP1, CTBP2, CTDP1, CTTN, CYLD, DAPK1, DICER1, DNAH9, DNAJB4, DPM2, DSG2, DTL, EDEM3,
EGOT, EML3, ERLIN1, ETV2, F11R, FBL, FN1, FOSL2, G6PC2, GAA, GAS2, GNL3LP1, GPC1, HNF4A, HNF4G, HNRNPH2, HRC, HSD17B11, HSP90B1, HSPH1, IGHM, ITGB5, JPT2, KIF5C, LAP3,
LILRB3, LOXL1, MAIP1, MELK, MFNG, NPHP4, NREP, NUDT7, PHGDH, PKP3, PLXNA1, PMM2, PNLIPRP2, POLG2, POU5F1P4, PPP6C, PRCP, PRDM13, PTK2B, RBM15B, RER1, RFC2, RFX1, RHOV, RITA1,
RPL18, SH3BP5, SLC5A6, SMC1A, SPEN, SPINK2, SYNGR3, TFPI, TRIM13, UBE2C, UBQLN2, USP14, VWA7, YJU2, ZNF586, ZWILCH, ZXDC

Down-regulated or lower (93):
- MYL9 (myosin light chain 9)
- PSMD10 (proteasome 26S subunit, non-ATPase 10)
- H2BC8 (H2B clustered histone 8)
- BBS7 (Bardet-Biedl syndrome 7)
- BFSP1 (beaded filament structural protein 1)
- DFFB (DNA fragmentation factor subunit beta)
- P2RY14 (purinergic receptor P2Y14)
- ACKR4 (atypical chemokine receptor 4)
- EBP (EBP cholestenol delta-isomerase)
- ADSL (adenylosuccinate lyase)
- MIIP (migration and invasion inhibitory protein)
- CRYZ (crystallin zeta)
- ASAH1 (N-acylsphingosine amidohydrolase 1)
- LBP (lipopolysaccharide binding protein)
- ELK4 (ETS transcription factor ELK4)
- HTR3A (5-hydroxytryptamine receptor 3A)
- FBRS (fibrosin)
- XK (X-linked Kx blood group antigen, Kell and VPS13A binding protein)
- DTNA (dystrobrevin alpha)
- NR2E3 (nuclear receptor subfamily 2 group E member 3)
- DSP (desmoplakin)
- ITCH (itchy E3 ubiquitin protein ligase)
- CDC14B (cell division cycle 14B)
- GCLC (glutamate-cysteine ligase catalytic subunit)
- NUBP2 (NUBP iron-sulfur cluster assembly factor 2, cytosolic)
- ADK (adenosine kinase)
- NRTN (neurturin)
- IPO13 (importin 13)
- EVA1B (eva-1 homolog B)
- CDC16 (cell division cycle 16)
- DCAF8 (DDB1 and CUL4 associated factor 8)
- COX7C (cytochrome c oxidase subunit 7C)
- KCNQ3 (potassium voltage-gated channel subfamily Q member 3)
- ATG3 (autophagy related 3)
- ATP2A3 (ATPase sarcoplasmic/endoplasmic reticulum Ca2+ transporting 3)
- ABHD5 (abhydrolase domain containing 5, lysophosphatidic acid acyltransferase)
- RAB27A (RAB27A, member RAS oncogene family)
- AKAP9 (A-kinase anchoring protein 9)
- CCNC (cyclin C)
- ASB1 (ankyrin repeat and SOCS box containing 1)
- BLNK (B cell linker)
- ARID3B (AT-rich interaction domain 3B)
- IFT81 (intraflagellar transport 81)
- CNOT4 (CCR4-NOT transcription complex subunit 4)
- COPB2 (coat protein complex I subunit beta 2)
- TDRD3 (tudor domain containing 3)
- IDH3A (isocitrate dehydrogenase (NAD(+)) 3 catalytic subunit alpha)
- NRSN2 (neurensin 2)
- RBCK1 (RANBP2-type and C3HC4-type zinc finger containing 1)
- CALR (calreticulin)
- LSR (lipolysis stimulated lipoprotein receptor)
- AGRN (agrin)
- ASCL1 (achaete-scute family bHLH transcription factor 1)
- OXCT1 (3-oxoacid CoA-transferase 1)
- TJP1 (tight junction protein 1)
- HESX1 (HESX homeobox 1)
- DAXX (death domain associated protein)
- BCL6 (BCL6 transcription repressor)
- ZDHHC6 (zDHHC palmitoyltransferase 6)
- AFF1 (ALF transcription elongation factor 1)
- CYP2E1 (cytochrome P450 family 2 subfamily E member 1)
- ACTL7A (actin like 7A)
- MFSD1 (major facilitator superfamily domain containing 1)
- P2RY2 (purinergic receptor P2Y2)
- RUVBL1 (RuvB like AAA ATPase 1)
- GCG (glucagon)
- CDK16 (cyclin dependent kinase 16)
- BLOC1S1 (biogenesis of lysosomal organelles complex 1 subunit 1)
- CCR1 (C-C motif chemokine receptor 1)
- KCNN4 (potassium calcium-activated channel subfamily N member 4)
- MAP1LC3B (microtubule associated protein 1 light chain 3 beta)
- CTTN (cortactin)
- TIMM17B (translocase of inner mitochondrial membrane 17B)
- ZNF10 (zinc finger protein 10)
- CLSTN1 (calsyntenin 1)
- NARS1 (asparaginyl-tRNA synthetase 1)
- CPSF7 (cleavage and polyadenylation specific factor 7)
- PIK3R4 (phosphoinositide-3-kinase regulatory subunit 4)
- GALNT10 (polypeptide N-acetylgalactosaminyltransferase 10)
- OXA1L (OXA1L mitochondrial inner membrane insertase)
- WSB1 (WD repeat and SOCS box containing 1)
- ARIH2 (ariadne RBR E3 ubiquitin protein ligase 2)
- STAT5B (signal transducer and activator of transcription 5B)
- ATF4 (activating transcription factor 4)
- DPT (dermatopontin)
- DRD1 (dopamine receptor D1)
- GZMK (granzyme K)
- DCAF6 (DDB1 and CUL4 associated factor 6)
- DTNB (dystrobrevin beta)
- BAIAP3 (BAI1 associated protein 3)
- CNTNAP1 (contactin associated protein 1)
- ASMT (acetylserotonin O-methyltransferase)
- CACNB1 (calcium voltage-gated channel auxiliary subunit beta 1)
